Sequence Huvec Depleting Egfl6 GSE133000 1
Homo sapiens, Enrichr library RNAseq Automatic GEO Signatures Human

Study: GSE133000
Set type: genes differentially expressed between conditions of a GEO RNA-seq study

Up-regulated or higher (250):
PIP4P1, HOXA4, ARPC2, RAB11FIP5, TUBB6, USP25, TUBB2B, SQLE, GIPC3, AKIRIN1, MCFD2, BAG1, HDAC7, ATP6V1D, GNAL, TOB1, POGLUT3, TWF1, HLA-DMA, LDLR, MSMO1, AAGAB, IFITM2, CSPG5, SMAP1,
UQCRH, GPATCH11, CRK, PIMREG, HSPA12A, FAM168B, MSI1, NUMBL, TTYH3, TCP1, FTL, MARCHF9, COPS3, ESRRA, GABARAPL1, SAMHD1, NEU1, PRR36, DHRS2, GNB1, PAX9, GYG2, TIMP2, ANKRD13D, HMGN4,
ARL1, SNN, TMPO, YPEL3, RBM18, EXOSC3, PXN, HSPA1A, NCK2, ELK3, GSN, GCH1, CCNG1, ARL5A, RPL3, PC, RAB6A, RAB10, SPRY2, HNRNPF, SRP54, PDPN, ELOVL6, LRP8, DUSP14,
CFL2, KPNA2, YPEL5, DEGS1, HSPA1B, CCDC47, CHPF2, LRRC3, PEDS1, TP53INP2, KPNA3, REEP1, RPL30, VWA5A, GOLM2, OBSL1, C6orf120, DCAF12, FOXB1, HMGCS1, DIPK1B, NUP160, SLC25A32, NATD1, SLC25A29,
ADAMTSL5, RDH10, SPRED2, TIPE1, LYN, SLC2A6, IDH1, TUBB, KIF3B, CAAP1, SPG21, C8orf88, INSIG1, PBX3, MYO1D, TCEA1, BAMBI, JKAMP, SKI, PIP4K2A, CAPN5, IFITM1, HBS1L, PLOD3, ITGA5,
HSD17B11, MCAM, TRIP13, TRIM62, PTGES, ZIC2, SPART, GET3, HOXB8, EIF5A2, RAB40B, NINJ1, PGRMC1, VPS18, FASTKD5, LARGE2, PNPLA8, RUSC1, TMEM263, CCNG2, WFS1, ACTN1, MYO1C, CFAP20, GRINA,
ZBTB18, RPL22L1, SERINC1, CHRNA5, ZFAND3, SH2B3, SLC25A22, ABCE1, ARPC5, KDELR2, PABPC1, CNN2, CCZ1B, CYP26B1, ZC3HAV1, RTKN, NECAP2, RRAGA, HSD17B4, IRF2BPL, YIPF5, ABRACL, LZTFL1, TARS1, PLEKHG2,
KLF13, USP38, FUBP1, LDHA, CA2, KLHL23, TUBG1, NSDHL, DHCR24, BAHCC1, YIPF1, PBXIP1, CCNJ, ZFYVE1, VCP, PEA15, MAPRE1, RHBDD2, SMPD1, ARPC1B, ZCCHC12, SCOC, KIAA0040, GNA12, HNRNPH2,
UBE2M, MAFG, CDC42EP1, FAM89A, NDRG1, PRKACB, NFE2L2, PSEN2, DNAJB5, TDP2, PCBP1, UBAC2, AGPAT3, MEPCE, NCBP2, DHCR7, GNPDA1, ADSS2, HOXA10, MICA, CHMP2B, NKIRAS1, WSB2, CNN3, PRPF4,
SKAP2, TLCD3A, SLC36A4, CC2D1B, CCZ1, FCHSD1, IRAK4, SLC22A17, SCARF2, ACSL4, DEPP1, UTP3, PPIF, HK2, GDE1, HMOX1, TRIM59, PIK3R2, SLC26A6, CREG1, SC5D, LENG9, TXNDC5, PLAT, SLC6A15

Down-regulated or lower (250):
ABTB2, ABTB3, AC026348.1, ACAD10, ACTA2, ACTL6B, AEN, AGK, ALDH5A1, AMZ2, ANKRD13B, AP3B2, AP3M2, ARHGEF9, ARMCX5, ATG13, BBS1, BBS2, BCL2L13, BECN1, BICD2, BMS1, BTG2, CABIN1, CCDC28A-AS1,
CDCA7, CDCA7L, CDK14, CDKN1A, CENPL, CEP128, CEP15, CEP20, CEP41, CHGB, CHRM3, CIDECP1, CNNM1, CNTLN, COX15, CRB2, CUX1, CYB5R5, CYFIP2, DCAF6, DDB2, DLG3, DNHD1, DOT1L, DPF2,
DROSHA, DTL, EBF2, EDA2R, EIF2D, ELAVL2, ELP1, EMC6, ERLIN1, ETAA1, ETFRF1, FAM13C, FAS, FBF1, FDXR, GALNT13, GANAB, GLE1, GNG4, GPR19, GTF2H3, GTF2IP20, HABP4, HCN2, HCN3,
HEMK1, HLTF, HPS4, HRK, HSDL2, ID3, IFRD1, IFT46, IGFBP5, IL9R, INA, INPP5D, IPO5P1, IQCB1, ISG20L2, KCNB2, KCNC1, KCND1, KCNH4, KIAA0408, KLHDC10, KRT10-AS1, LIF, LIX1L, LRRC74BNL,
MAFB, MAMDC4, MC1R, MESD, MIR1915HG, MKS1, MMS19, MTIF2, NACC2, NCSTN, NDUFS2, NEFM, NEIL3, NEXN, NOLC1, NRP2, NUDCD3, OSBPL5, PAFAH1B2, PAX5, PEX19, PGAP4, PGBD5, PHF21B, PHF7,
PHLDA3, PLA2G12A, PLEKHB2, PLK3, POLR2D, PPP1R15A, PPT1, PRIM1, PRKAG2, PRMT6, PSKH1, RAD23A, RAPGEF1, RECQL5, RETSAT, RGS5, RP1-152L7.5, RP4-740C4.5, RPAP1, RPL7P42, RPS27L, RUNDC3A, RUSF1, S100A1, SAMD5,
SCG3, SCN3B, SDC4, SEC31B, SETD7, SIPA1L1, SKA2, SLC16A9, SLC30A1, SLC30A6, SLITRK1, SNAI2, SPATA18, SPINK5, SRRM3, ST3GAL1, STX12, STXBP6, SYP, SYT4, TADA2A, TARS2, TAX1BP1, TBL1X, TCTN1,
TMEM132E, TMEM145, TMEM164, TMEM216, TMEM39A, TNFRSF10B, TNFRSF10D, TPM4, TSC22D3, TSPYL4, TUFT1, TXLNA, UBLCP1, UQCC1, USP40, WBP11, XPC, XPR1, YJEFN3, ZCCHC3, ZCCHC4, ZDHHC16, ZDHHC22, ZFP90, ZHX2,
ZIK1, ZKSCAN2, ZNF134, ZNF138, ZNF17, ZNF180, ZNF184, ZNF197, ZNF211, ZNF254, ZNF26, ZNF266, ZNF267, ZNF271P, ZNF317, ZNF329, ZNF33B, ZNF35, ZNF354A, ZNF41, ZNF420, ZNF426, ZNF45, ZNF473, ZNF501,
ZNF502, ZNF512, ZNF530, ZNF551, ZNF559, ZNF585B, ZNF586, ZNF589, ZNF594, ZNF616, ZNF629, ZNF658B, ZNF664, ZNF680, ZNF761, ZNF765, ZNF772, ZNF79, ZNF793, ZNF845, ZNF875, ZNF883, ZSCAN5A, ZSWIM9, ZW10
